CPC001 VCAP 6H-kf 38789-10.0
Homo sapiens, Enrichr library LINCS L1000 Chem Pert

Set type: genes differentially expressed after treatment with a drug or compound
Resource: https://clue.io/

Up-regulated or higher (7):
ADCY2, ABHD2, TFDP1, CPNE6, WDR26, HCG4B, HSPD1

Down-regulated or lower (14):
- CYBB (cytochrome b-245 beta chain)
- INO80B (INO80 complex subunit B)
- JMJD7 (jumonji domain containing 7)
- RBKS (ribokinase)
- KLHL9 (kelch like family member 9)
- MEAK7 (MTOR associated protein MEAK7)
- WASHC3 (WASH complex subunit 3)
- COPZ1 (coat protein complex I subunit zeta 1)
- GUF1 (GTP binding elongation factor GUF1)
- ADAM17 (ADAM metallopeptidase domain 17)
- ENDOU (endonuclease, poly(U) specific)
- PGAM1 (phosphoglycerate mutase 1)
- AP3S2 (adaptor related protein complex 3 subunit sigma 2)
- CAPG (capping actin protein, gelsolin like)
